Organism: Homo sapiens
Source: Harmonizome dataset Carcinogenome Chemical Perturbation Carcinogenicity Signatures
Set type: small molecule perturbation
Association: gene-small molecule perturbation associations by differential expression of gene following small molecule perturbation
Measurement: gene expression by L1000 assay

Increased expression (16):
PPARG ST3GAL5 JADE2 P4HTM NOTCH1 C2CD2 ABCC5 RPP38 STK10 MAP7 MAPKAPK5 CHEK2 GSTZ1 RRS1 EVL RPS6KA1

Decreased expression (18):
- VAT1 (vesicle amine transport 1)
- NT5DC2 (5'-nucleotidase domain containing 2)
- CD320 (CD320 molecule)
- ZNF586 (zinc finger protein 586)
- CDC20 (cell division cycle 20)
- SLC7A5 (solute carrier family 7 member 5)
- GNAS (GNAS complex locus)
- CCNB2 (cyclin B2)
- SLC35F2 (solute carrier family 35 member F2)
- ITGA10 (integrin subunit alpha 10)
- SUPV3L1 (Suv3 like RNA helicase)
- DDX42 (DEAD-box helicase 42)
- ITGB1BP1 (integrin subunit beta 1 binding protein 1)
- CPNE7 (copine 7)
- ZNF134 (zinc finger protein 134)
- CAPRIN1 (cell cycle associated protein 1)
- STT3A (STT3 oligosaccharyltransferase complex catalytic subunit A)
- TTLL1 (TTL family tubulin polyglutamylase complex subunit L1)

Gene set: CRCGN011_HEPG2_24H:A17
m-phenylenediamine.2hcl 2.5 um perturbation at 24 h in HEPG2 (Carcinogenome)
